BRD-K54660148
Homo sapiens, Harmonizome dataset LINCS L1000 CMAP Chemical Perturbation Consensus Signatures

Set type: small molecule perturbation
Association: gene-small molecule associations by differential expression of gene following small molecule perturbation
Measurement: gene expression by L1000 assay

Increased expression (252):
HAND2-AS1, EOLA2-DT, PTPRO, NIT1, CALU, ACVR2B-AS1, PCNP, RUBCNL, TMEM63A, FGB, PDZRN3, TSPAN6, COL15A1, CLIC4, RACK1, ZNF652, GPR19, ZSWIM1, MFAP5, MPC2, ARAP2, CEBPB, GREM1, SEMA3C, NEAT1,
EIF3M, NDUFB4, THBS2, TM4SF4, HPGD, PSG2, CHRNA3, EGLN3, LAD1, MCTS1, DUSP12, REV3L, ATP5PF, PTPRR, GSTA3, CD1A, FH, TWIST1, FCGR2B, ADAMTSL4, EMC8, TLR2, MMP2, MMP1, PDHX,
GLRX, CEL, DNAJC10, CEP41, IFNA21, ADAM8, FCGR2A, RPL24, PSG5, PSMA7, ATP5PO, MARCHF1, EPS15, ZNF532, LAIR1, HSPA6, LYVE1, EFCAB14, RPL8, LINC01260, ARSF, CST1, HSPB7, DCK, RASA4,
CEP170, SCAND2P, IFNA14, MC4R, EHF, STX2, STAB1, MS4A6A, AADAC, HIF1A, SENP7, RPL13, PSG6, CLDN15, SLCO2B1, ARRB2, N4BP2L1, FPR3, SCG5, PHOX2B, CCL11, DIDO1, NDUFS1, PDE4DIP, ALCAM,
CD200, BNC2, CP, MCM3AP-AS1, CTLA4, CYLC1, MAGOHB, CYP19A1, PPP1R3A, HOXA2, GLIPR1, BICC1, STAT2, CD55, KHDC4, IFNA10, MS4A4A, DEFA5, EPPK1, GTF2A2, HSD3B2, GAS1, NEK7, TGFBI, CHGB,
MMP19, ZBTB24, CHST4, ADM, CFAP70, RRAS2, MSR1, PMM2, MX2, UCKL1, RPL10, LAMB1, SERPINI2, MYRF, DOK5, TAS2R14, ZFR, IFNA7, DAPK1, KRT9, ANK2, NCF2, UGP2, SCD5, CDK4,
CXCL12, FEV, CD180, EML4, RPS16, SLC5A7, BACH1, ING4, CA6, KPLCE, PGCKA1, KCNJ8, PSG3, RAB31, PSG7, GOLGA6A, PTPRC, COMMD9, KRT20, CYB5B, CUEDC1, SLC16A10, ASF1A, WT1-AS, IQCB1,
CETN1, MS4A5, VIP, CD80, POLR1HASP, PBX1, POT1, PTPN22, NAP1L1, RALGPS2, FGA, IGFBP5, HRH3, ABCD2, GREB1L, OR1E1, DAB2, NEB, CYP11B1, PTGER3, SIRPA, CDC42SE1, PPIEL, KRT2, LYPLA1,
FMOD, MFSD6, SEC61G, RPS8, SMIM14, AK4, PIGC, EEF1AKMT3, PCNX2, TACR2, NELFCD, GSTCD, GABBR1, TTC17, ADAMTS6, FCAR, NDUFA6, HIPK3, RPL3, CSF1R, DNAJC15, PSG4, IFNA17, TPBG, ID2,
MBTPS2, HTR3A, NIT2, MRPS16, MMD, PDE1C, WSB2, C1orf21, PDLIM5, UCK2, MAB21L2, RNF115, PHC3, HEBP2, CCDC30, SDHB, CCNC, YBX3, ANKRD28, HEPH, PAN2, SLC7A7, PRELID3B, PSMD7, WNT2,
CALML4, RPN2

Decreased expression (289):
ESM1, BMP6, ZBTB7C, KLK3, ACHE, KRT15, SBNO1, CLPB, PTDSS1, CCDC106, ABHD14A, QTMAN, JAG2, CACNA2D2, S1PR2, WSCD1, SPAM1, KANSL1L, SORL1, PCYOX1, PGLYRP1, SLC7A2, RABGGTA, NTN3, MYH15,
UXS1, XRCC1, KCNG2, KLK2, FEZ1, CHERP, GABRA3, ICAM4, CDS2, FBRS, TONSL, BTBD7, MIA2, SSTR5, CRTAC1, POU3F4, SHROOM2, NINJ2, ABCB11, AHSP, SNPH, DIRAS3, CA5A, SEMA3D, FAM110B,
CHIA, SLC14A1, UNC13B, TIMM22, S100A12, DGKI, EXTL1, USP11, ZNF34, PRAMEF10, SLC18A3, GRIA4, LUZP1, ADRA1B, MTERF3, VPS13B, TIMELESS, MRM1, STK3, YME1L1, ACP3, CADM3, SEMA6B, GYPE, CTSW,
TSKS, KCNAB1, CAVIN2, CAMP, DYRK1B, CDIP1, CHCHD7, ADRB2, SUPT16H, TAOK2, PRKAA2, IFNA2, PLCH2, GNL1, NKX2-8, TRAPPC9, SHH, ABCA3, PAX5, CLIP2, GYPA, ESRRB, RPIA, HBD, ASAP2,
VCX2, BCL7B, BRDT, LSAMP, TOP2A, SH3GL2, NIN, TACC1, ETV2, PARP1, LOC730101, BPGM, RBM42, SIX5, TLL2, SLC22A17, GPR32, ANKRD55, DNTTIP2, EPHA3, KAZALD1, ARHGAP21, CCT7, RHAG, CDH15,
TXNRD2, IGLL1, GAPVD1, PDE7B, TMPRSS2, LOC283683, ZNF574, MMRN1, ARG2, GFOD1, VPREB3, BMP8B, SMG6, NEFH, SEC14L4, CD19, PIK3CB, HOXA7, CD177, WFDC1, TNFSF18, SLCO4C1, PELP1, SAE1, LTK,
BST2, MMP16, KRTAP1-1, SLC26A4, TMEM9B, ZBTB48, ABCF3, CCNJ, KRT13, SHB, CD74, THOC1, MTMR10, NENF, HBQ1, TRH, EI24, B3GAT3, SLITRK3, NEDD4L, XRCC3, INTS8, IRGC, MMP17, PHF24,
KMT2D, BCAT2, OTOR, JPH3, PVR, CCDC70, SLC35F5, DEFA4, SLC9A1, SOX2, PLBD1, SLC4A1, RETN, WAS, IRX5, TCEAL4, TRIM62, SLC26A1, TSSK1B, PRKN, MBIP, EVI5, RPL7, UGGT1, HCRT,
PHTF1, ARHGAP35, TTPA, PGK2, SELE, EXOC3, CDH16, ZSCAN2, CTAG2, SLC12A4, ZPR1, CD9, GPD1L, MYO6, CT62, PEX14, CD82, NEU2, BMP2, CYP2W1, KLRC3, NMUR1, RECQL4, CIT, DSCAM,
TP53TG5, GPR135, TMEM35A, EIF4G3, RAPGEFL1, NCAPG, MMRN2, ITGA8, DDX1, ZC3H14, GID4, ROBO4, PENK, BMS1, ASMTL, SARS2, NECTIN1, SNCA, DDX6, ASB6, EHD3, CABYR, ERCC2, MAGEB1, ALDH3A2,
ZDHHC3, SLFN12, ALAS2, GALNT1, CADM4, ABCB9, ADGRA3, DMTN, MYL1, HSPB8, BRAP, ANAPC2, LAT2, GTF2E2, HOXB13, NDC80, TAAR5, PER3, SCN1A, USP19, SCNN1B, ETNK2, PCDHA10, MSMB, KCNQ4,
HOXA6, DRICH1, SRPRB, KIF15, PCDH1, TBX4, DNAI2, ZFR2, UQCRB, KIF20A, TP53BP1, A4GALT, STEAP1B, NUDT4
